# BRD-K07667918_linsitinib_A549_24_h_3.33_um

Organism: Homo sapiens
Source: Harmonizome dataset LINCS L1000 CMAP Signatures of Differentially Expressed Genes for Small Molecules
Set type: small molecule perturbation
Association: gene-small molecule associations by differential expression of gene following small molecule perturbation
Measurement: gene expression by L1000 assay

Increased expression (31):
1060P11.3, AIM2, ANXA4, APLP2, ARMCX2, CAMK2N1, CAV1, CAV2, CCL5, CITED2, CLEC2B, EFEMP1, EGR2, GBP2, GPNMB, GSTT1, IGFBP6, KLHL21, MAOA, NBEA, NMU, OXTR, PLTP, PROM1, PTHLH,
REEP5, SPON2, SRPX, TIPARP, VAT1, VWF

Decreased expression (27):
ACAT2 ASCL1 ASNS CA2 CD24 COL1A1 CRIP2 CRISP3 DNAJA3 FKBP14 GPI GREM1 IARS1 MSMB MTF2 NPY ODC1 PHGDH PSAT1 PTGS2 PTP4A1 RGS1 RGS2 SPOCK2 SPON1
THAP11 TSPAN8
